Gene list: MAS1L knockdown 96h HCC515
Species: Homo sapiens
Database: Enrichr library L1000 Kinase and GPCR Perturbations
Set type: genes differentially expressed after knockdown, knockout, mutation or overexpression of the named gene
Resource: https://clue.io/

Up-regulated or higher (300):
XPNPEP2, EIF4EBP2, ULBP1, RPS6KB2, PTGIR, TOB2, DHX34, GPS2, CHRNA10, KCNC3, NDUFA8, OR7E24, NADSYN1, MTHFR, TMEM59L, SPC25, QTGAL, SPATS2L, ANKFY1, WARS1, ALLC, WNT1, ASIP, PDZD7, SOX21,
APBA1, WNT11, CDH22, RNASEH2B, CDC14A, FADD, POM121L2, CIITA, RNASEL, TONSL, KCNK15, WDR25, MAPK4, H3C11, APCS, AVPR1B, HRH2, CEP131, EPO, RTCA, TOMM40, KLHL25, CEP97, PLCG2, THBS3,
TUBA3C, MRPL2, SBNO2, RNF38, DGCR6L, NPFFR1, PNLIPRP1, SPACA1, DPF1, MYBL2, RASSF8, DCAKD, NOL3, RBM26, SHH, GUCA1B, PRAMEF11, PCDHA5, MCM2, PADI4, NCF1C, VGLL3, RAPGEF3, ZNRF4, ANGEL1,
GRIA1, ODAD2, NUP50, GPR6, CLUL1, DOCK5, KTN1, PDE6A, TRIP13, FOXN1, RAD51B, TSHZ2, MED20, AKT3, IL2, RASSF1, GRIN1, TCF20, PROZ, GABRG2, EDDM3A, AMZ2, CDKN2D, TRIM21, TTC9,
AARSD1, RIBC2, TEX28, NSG1, SOX1, HIGD1A, CCAR2, KCNJ1, CYSLTR2, CCT8, PACC1, TNXB, EIF4A1, ADTRP, SLC19A4P, UBE2O, PDCL, CRHR2, IL25, BTNL3, NPAP1, KIR2DL1, COQ9, FGF22, CRACDL,
MAGEB4, SRSF8, S1PR4, MCF2L-AS1, HCG4, TAS2R14, TAS2R13, IL12RB1, LOC100506469, DISC1, KIF5C, OR5I1, WWP2, GRIA4, MADCAM1, HBS1L, KRT35, MYO1F, KRI1, DTNB, CTDSPL, PLAC4, FARS2, HOXB8, LRRC75B,
TSEN2, MAML3, RMND5B, XAB2, CXXC1, FUT6, LUZP2, ELP6, BCO1, ISG20L2, SIAH1, CSN2, PLG, DGCR5, MT4, MIF, CNBP, POU2AF1, TBC1D29P, GPR132, RORC, DLGAP1, PCDHGA9, MEAK7, MRPL34,
GCM1, OR3A1, KLHL35, ACSBG1, HOXA2, ZNF236, F10, CYP2B6, UCP1, PAPPA2, SEMA3B, TTC19, CLEC4M, LRRC23, PDE1B, SEPTIN10, TNKS2, TRAPPC9, PPIL6, HMX1, AGXT, GRB7, TRIM25, DDX27, SLC17A6,
CCDC85B, C8ORF60, CDH18, MMACHC, CBX8, AUH, EEF1E1, NPY6RP, SAMD4B, TXNRD3, SUV39H2, CCZ1, OLFML1, RASGRF1, INSRR, FAM76A, POLD2, KLHL12, HLA-DOA, KCNK13, CFHR5, DUS2, SNRPG, SASH3, LIPA,
EFHC2, PCSK6, LOC729164, BRSK2, AURKC, MRPS2, ZNF419, UPF1, GHSR, MTX2, VNN3P, FNDC8, KCNG1, PRAMEF12, KCNAB3, ARHGAP26, IL18BP, AXIN1, OPN1SW, ACO1, IL22, CD226, RPL7, STXBP2, HOXB1,
ACKR2, PHYHIP, CALU, IL12RB2, SLC10A3, CXXC4, ALX4, KIF25, CACYBP, CBR4, PLSCR3, H2AC18, CADPS, ADM2, ZNF205-AS1, CASP2, SSTR4, LOC100131532, TGFBRAP1, NTN1, PDE4D, MIA2, GDF11, FMR1, CDKL5,
GMNN, ZIC4, FBXW10B, OR7C1, N4BP2L1, C14orf93, SLC35A5, AMBN, EIF3F, URB1, CHRNA2, ACTR1A, MRPL39, ABCC8, ASNS, ABO, TAAR3P, DTWD1, HLA-F, HEMK1, NPHP4, ARTN, NADK, HOXD9, OGA

Down-regulated or lower (300):
POLR1F, OR7E14P, SLC39A9, FOXL1, TMEM212, PFDN4, SMG5, WBP11, GTF2B, TTC17, HERC2, IGLV6-57, ELK4, P2RY2, SPRR3, SAMD9, PSMB10, TNNT2, ATRN, FTH1P5, PPP2R5B, ABCF1, PLOD3, GRAMD1B, ZNF529,
GAPVD1, FGFR4, PGK2, SUOX, ABCA1, UBFD1, CDK13, FMO6P, TBC1D9B, SCIN, RPS19, LRCH1, MARCHF3, CSRP1, CPLX2, ITGAE, IRS4, RPL18, INTS15, ATXN7, SPTLC1, NOL10, GPATCH4, KIR2DL2, OCRL,
RNF32, FUZ, ST14, ZBTB22, GOLGA2P5, GET3, MTNR1B, PLEK, ARMH3, PLA2G3, ATP8A2, CT62, ALDH3B2, MEAF6, POLR3F, MYL7, SLCO1B1, ITGA10, SIX5, PHC3, UNC13A, MAPKAPK5, UNC93A, ZNF12, MXD1,
RAB3D, PIAS1, GUSB, UQCRB, DOHH, PIWIL1, CACNA1A, ZNF668, SOX30, SF1, ABCD2, EXT2, ADAMTS8, MTCH2, TTC28, MRPL11, KIAA0319L, IFT88, AOPEP, TAOK3, PDLIM5, SNRPN, MPC2, POU5F1B, RBMXL2,
GPR107, PON2, FAM186A, RITA1, DOC2A, RFX2, MEF2D, SEZ6L2, IST1, H2BC12, EFHD2, NPHS2, TCHH, CYP2W1, TRIM15, RPL39, VCAN, EEA1, SERPINB8, STK11, CRY1, ARMC6, SMAD9, ROM1, DCTN5,
TNRC6B, MFNG, SFRP5, PRORP, TUBD1, TM9SF1, TAF5, MTUS1, PI4KB, CDC42EP2, HOXB3, FAM66D, POLR2L, LDHAL6B, SEC31B, APBA3, GOLGA4, SEC24A, LOC730227, ZNF140, BTBD2, ADCY10, VAMP4, OFD1, CNNM3,
HDAC3, H2AC13, SCYL3, ADRB3, CTNNBL1, NRG2, XPO1, LIFR, CHRNE, HMGXB4, PPP6R1, EBI3, FNBP4, RFPL3S, SPIN1, RIT1, MARK3, TIMM44, AFF3, LOC79999, CSTPP1, FXR2, SNX27, CLCN4, ZNF408,
CLDN5, CREBZF, TASL, HMHB1, TGM1, C11ORF48, RAD52, CACTIN, RIT2, VPS13C, ZNF227, TMEM80, ARHGAP17, EDEM2, CD300C, DYRK3, MTHFD2L, STEEP1, CHRNA6, GNL3LP1, CLEC16A, ACBD4, TIMM22, SNX4, BLTP1,
UBE2M, PTCH1, NDUFA2, VPS8, NTSR1, PLA2G12A, EVX1, VPS9D1, JUN, INPP4A, DYNC2I1, TUBGCP4, MGST2, DNAJC10, N4BP2L2-IT2, PLEKHH3, FAM182A, POLR3B, BORCS6, LCOR, ABCA7, ALK, TUBG2, CNPY4, EDA2R,
HIVEP1, CTF1, RRN3, ADAMTS7, APPBP2, ZNF768, ACAP1, WDR18, GOLGA2, EGR1, FAM110D, TFDP3, UXS1, SDK2, PDE11A, CSK, FBXO22, RPS23, C2orf72, INPP4B, PTDSS2, FBXO5, ABI2, TSPY1, PIWIL2,
NRXN1, USP49, FLJ11710, CLDN9, CYTH3, NQO1, FAM106A, PNISR, PSMD1, UTP6, GPR65, FKRP, SPAG7, PIP5K1C, ZP2, NDST3, BCL7B, RPS5, YIPF4, FEZ2, TSC1, CCDC198, MTMR11, TRPV4, ADI1,
GPR68, ATG9A, P2RX4, VPS45, PLXNA2, MED27, MSRA, RTN1, TNNI3K, AKAP11, RSL1D1, ZNF248, GABARAPL2, BDKRB1, KRT19P2, DCAF8, LOC100294145, SSX3, CAPRIN2, KLK2, TXNL4A, HTR1A, CNTLN, KLHDC10, SUPT6H
